Organism: Homo sapiens
Source: Harmonizome dataset CMAP Signatures of Differentially Expressed Genes for Small Molecules
Set type: small molecule perturbation
Association: gene-small molecule associations by differential expression of gene following small molecule perturbation
Measurement: gene expression by microarray

Increased expression (100):
- ABHD3 (abhydrolase domain containing 3, phospholipase)
- ADCY7 (adenylate cyclase 7)
- ADM (adrenomedullin)
- ALOX12P2 (arachidonate 12-lipoxygenase pseudogene 2)
- ATXN1 (ataxin 1)
- BAG2 (BAG cochaperone 2)
- BAHD1 (bromo adjacent homology domain containing 1)
- BMP4 (bone morphogenetic protein 4)
- BRF2 (BRF2 general transcription factor IIIB subunit)
- BST2 (bone marrow stromal cell antigen 2)
- CACYBP (calcyclin binding protein)
- CASP7 (caspase 7)
- CENPF (centromere protein F)
- CEP43 (centrosomal protein 43)
- CES3 (carboxylesterase 3)
- CHORDC1 (cysteine and histidine rich domain containing 1)
- COL1A1 (collagen type I alpha 1 chain)
- CSRP2 (cysteine and glycine rich protein 2)
- CTH (cystathionine gamma-lyase)
- DDIT4 (DNA damage inducible transcript 4)
- DIAPH2 (diaphanous related formin 2)
- DIO2 (iodothyronine deiodinase 2)
- DNAJA1 (DnaJ heat shock protein family (Hsp40) member A1)
- DNAJB1 (DnaJ heat shock protein family (Hsp40) member B1)
- DNAJB4 (DnaJ heat shock protein family (Hsp40) member B4)
- DUSP9 (dual specificity phosphatase 9)
- EDRF1 (erythroid differentiation regulatory factor 1)
- EIF1 (eukaryotic translation initiation factor 1)
- EPHA5 (EPH receptor A5)
- ETS2 (ETS proto-oncogene 2, transcription factor)
- ETV5 (ETS variant transcription factor 5)
- FHL1 (four and a half LIM domains 1)
- FOXN3 (forkhead box N3)
- FOXRED2 (FAD dependent oxidoreductase domain containing 2)
- GAL (galanin and GMAP prepropeptide)
- GPX2 (glutathione peroxidase 2)
- GRB10 (growth factor receptor bound protein 10)
- HFE (homeostatic iron regulator)
- HMOX1 (heme oxygenase 1)
- HSPA1A (heat shock protein family A (Hsp70) member 1A)
- HSPA1L (heat shock protein family A (Hsp70) member 1 like)
- HSPA4L (heat shock protein family A (Hsp70) member 4 like)
- HSPA6 (heat shock protein family A (Hsp70) member 6)
- HSPH1 (heat shock protein family H (Hsp110) member 1)
- IGHG1 (immunoglobulin heavy constant gamma 1 (G1m marker))
- INHBE (inhibin subunit beta E)
- ITFG2 (integrin alpha FG-GAP repeat containing 2)
- JAK2 (Janus kinase 2)
- KRT15 (keratin 15)
- LAMB3 (laminin subunit beta 3)
- LPIN1 (lipin 1)
- MAP1B (microtubule associated protein 1B)
- MAPK13 (mitogen-activated protein kinase 13)
- MED6 (mediator complex subunit 6)
- MLLT11 (MLLT11 transcription factor 7 cofactor)
- MYL6 (myosin light chain 6)
- N4BP2L2 (NEDD4 binding protein 2 like 2)
- NAP1L2 (nucleosome assembly protein 1 like 2)
- NF2 (NF2, moesin-ezrin-radixin like (MERLIN) tumor suppressor)
- NMT2 (N-myristoyltransferase 2)
- NR3C1 (nuclear receptor subfamily 3 group C member 1)
- OSGIN1 (oxidative stress induced growth inhibitor 1)
- P4HA2 (prolyl 4-hydroxylase subunit alpha 2)
- PIP5K1A (phosphatidylinositol-4-phosphate 5-kinase type 1 alpha)
- PLA2G3 (phospholipase A2 group III)
- POLH (DNA polymerase eta)
- PTK6 (protein tyrosine kinase 6)
- RO60 (Ro60, Y RNA binding protein)
- RPAIN (RPA interacting protein)
- SENP6 (SUMO specific peptidase 6)
- SERBP1 (SERPINE1 mRNA binding protein 1)
- SERPINH1 (serpin family H member 1)
- SGK1 (serum/glucocorticoid regulated kinase 1)
- SH3BGR (SH3 domain binding glutamate rich protein)
- SIRT5 (sirtuin 5)
- SLC5A3 (solute carrier family 5 member 3)
- SLC7A11 (solute carrier family 7 member 11)
- SMC1A (structural maintenance of chromosomes 1A)
- SNAI2 (snail family transcriptional repressor 2)
- SNAP23 (synaptosome associated protein 23)
- SNAPC3 (small nuclear RNA activating complex polypeptide 3)
- SOD2 (superoxide dismutase 2)
- STK4 (serine/threonine kinase 4)
- TBX19 (T-box transcription factor 19)
- THBD (thrombomodulin)
- TLE2 (TLE family member 2, transcriptional corepressor)
- TMEFF1 (transmembrane protein with EGF like and two follistatin like domains 1)
- TRIM36 (tripartite motif containing 36)
- UBOX5 (U-box domain containing 5)
- UNKL (unk like zinc finger)
- USB1 (U6 snRNA biogenesis phosphodiesterase 1)
- USP48 (ubiquitin specific peptidase 48)
- VASH2 (vasohibin 2)
- VAX2 (ventral anterior homeobox 2)
- VLDLR (very low density lipoprotein receptor)
- WDR33 (WD repeat domain 33)
- ZNF227 (zinc finger protein 227)
- ZNF329 (zinc finger protein 329)
- ZNF451 (zinc finger protein 451)
- ZSCAN26 (zinc finger and SCAN domain containing 26)

Decreased expression (98):
ZBED1, PTPN6, LDAF1, METTL8, SMARCD3, EPHA2, RAB33B, TRIM45, SFT2D2, SLC10A3, SMAD7, PGM1, DNAJC3, TRIM66, ASTE1, ANKRD36B, CLUHP3, TCTN1, MYC, AP4M1, ARHGEF16, IRF2, CARD8, NFKBIA, SLC25A23,
LAMB2, MOSPD3, PRKCD, ALDH1A3, THOP1, SLC38A10, ZNF276, CSGALNACT2, TSEN2, AFF4, RBL1, POLR3D, ZNF721, TRMT13, URB2, IRX5, NPY1R, AOPEP, ZFTA, ZFC3H1, SLC2A10, C21orf91, RGS19, IFT22, BIK,
LINC00115, RTL10, ZNF510, SOX12, RPL23AP7, ACKR3, PPP1R13L, WDR46, LIN37, SHROOM2, RAD9A, HILPDA, FAM114A2, ECSIT, MTHFSD, PDGFRL, FRAT1, EGLN2, ZBED8, BCL2L11, POLE2, KAT2A, TXNL4B, IER2, LARS1,
B3GNT1, ALKBH4, EFHD2, CCDC86, PARD6A, CYP1A1, URGCP, CYP27B1, SPATA2L, METTL25B, XYLT2, EIF5A2, RGS16, CSTF3, IPO8, PWP2, C10orf88, GLCE, CD302, TOE1, SMPD2, OGFRL1, ID1

Set: monorden-953
